# Inhibit Endogenous Antioxidant Obesity-Associated GSE132800 1

Organism: Mus musculus
Source: Enrichr library RNAseq Automatic GEO Signatures Mouse
Set type: genes differentially expressed between conditions of a GEO RNA-seq study

Up-regulated or higher (250):
9930022D16Rik, A1bg, Aadac, Abca6, Ace, Agt, Ahnak2, Alas1, Alb, Albfm1, Alcam, Ambp, Amy1, Anln, Anpep, Anxa4, Apcs, Apoa2, Apoa4, Apoa5, Apob, Apoc3, Apof, Apoh, Arhgap6,
Aspm, Atp6v0d2, Atp8b4, Aurka, Azgp1, B4galnt1, Bche, Bcl2a1a, Bcl2a1d, Bub1, Bub1b, Cacna1d, Capg, Card11, Ccl9, Ccna2, Ccnb1, Ccnb2, Ccnf, Ccr2, Cd63, Cdca3, Cdca8, Cenpe, Cenpn,
Cep55, Ces1c, Ces1d, Ces1e, Ces1f, Ces1g, Cfi, Chst11, Cidec, Ckap2l, Clec4d, Clec5a, Col15a1, Col18a1, Cp, Cxcr4, Cyfip2, Cyp1b1, Cyp2a22, Cyp2a4, Cyp2b10, Cyp2b13, Cyp2b9, Cyp2d26, Cyp3a11,
Cyp4a14, Depdc1a, Depdc1b, Diaph3, Dlgap5, Dsc2, Egln3, Elovl5, Emp1, Eno2, Espl1, F10, F12, F13b, F2, F5, F7, F9, Fam107b, Fam20c, Fitm1, Gc, Glipr1, Gltpd2, Gpnmb,
Gsn, Gstm4, H2-Q10, Habp2, Hba-a1, Hba-a2, Hbb-bs, Hbb-bt, Hilpda, Hp, Hpx, Hsd11b1, Hsd17b13, Htra4, Ifi27l2b, Il1rn, Il7r, Inhbe, Ipcef1, Iqgap3, Itgax, Itih1, Itih2, Itih4, Iyd,
Kif11, Kif14, Kif20a, Kif20b, Kif2c, Kifc1, Kng1, Kng2, Knstrn, Kntc1, Leap2, Mad2l1, Mastl, Mbl2, Melk, Met, Mfsd2a, Mgst1, Mical1, Mki67, Mmp12, Mmp19, Mras, Mreg, Mttp,
Myo5a, Ncapd2, Ncapg, Nek2, Nek6, Net1, Hrg, Nt5e, Nuf2, Nusap1, Ocstamp, Olfm3, Osbpl3, P2ry2, Pcsk6, Perp, Pglyrp2, Pigr, Plaur, Plg, Plk1, Rbp4, Pon1, Pparg, Prc1,
Mbp, Prlr, Prr11, Psat1, Ptafr, Ptger4, Ptpn7, Ptprd, Pzp2, Racgap1, Raet1d, Raet1e, Rdh16, Rdh7, Rhbg, RP23-220F20.2, Scd1, Sell, Sema4d, Serpina1b, Serpina6, Serpinb12, Serpinc1, Serpinf1, Sgms2,
Sh2d1b1, Sh3pxd2b, Siglecf, Sirpb1a, Sirpb1c, Slamf7, Slc17a1, Slc17a4, Slc1a5, Slc22a1, Slc22a27, Slc22a29, Slc27a2, Slc39a5, Slc7a2, Slfn10, Sorl1, Spag5, Spc24, Spp2, St18, St8sia4, Stap1, Stmn1, Stra6l,
Sulf2, Tfr2, Timd2, Tm4sf19, Tmem154, Tmprss6, Top2a, Tpx2, Treh, Trim29, Troap, Ttr, Ugt1a1, Ugt1a6b, Ugt1a9, Ugt2b36, Ugt3a1, Ugt3a2, Vat1, Vnn1, Vsig8, Vtn, Vwce, Wfdc2, Zranb3

Down-regulated or lower (250):
Purg, Zfp773, Batf2, Sipa1, Khdc4, Pld2, Zfp276, Tlx1, Mettl28, Cdh5, Rims4, P4ha2, Hexim1, Shfl, Tgfbrap1, Cbr3, Dusp7, Fbxl16, Ncbp2, AK010878, Rbsn, Ankrd24, Stk16, Mettl3, Gm4971,
Rab3il1, Ada, Tusc2, Mesd, Smim11, Slc39a12, Rnpepl1, Mill2, Dalrd3, Abcd4, Alpk2, Tspan17, Gtpbp2, Slc29a1, Rab34, Cables1, Ltc4s, Tex264, Irf3, Zfp579, Gvin4, Sfi1, Hs1bp3, Ccdc93, Mup7,
Fuz, Wtip, Atxn7, Fcgrt, Vps72, Cers5, Smagp, Il13ra2, Arrdc2, Ldaf1, Prr5l, BC068281, Klhl22, Ssh3, Tbkbp1, Rnf145, Slc2a4rg-ps, Lrrc14, Camk1, Nacc2, Tgfbr2, Mndal, Zfp764l1, Prkab1, Tmem140,
Rit1, Map3k11, Lefty1, Acad12, Fam43a, Psd3, Adipor1, Prpsap1, Eif1b, Rgl1, Fam98c, Selenbp2, Fam219a, Cant1, Eeig2, Cbx4, Cyb5r1, Nck1, Mgme1, Hsf1, Lrfn1, Cd209g, Fam193b, Pabpn1, Kcnj10,
Tpst2, Fads3, Dhrs7, Sirt4, Kcnq1, Naa16, Six5, Nat14, Zscan18, Cryba4, Sema4b, Fam177a, Amigo1, Matcap1, Tmem63a, Pex6, Septin8, Rbm6, Myo7a, Tmem106a, Prr18, Sgcb, Rflna, Prss53, Madd,
Kctd2, Dnai7, Mib2, Tcta, B4galt4, Sv2c, Bcl7b, Mat2a, Coro6, Zhx2, Sptlc1, Tox2, Poglut3, Zfp467, Cgrrf1, Mast4, Tcn2, Anapc15, GM42641, Hspa2, Dnajb1, Dlgap4, Rubcn, Cmtm3, Cd209b,
Rgmb, Irgq, Nod1, Trim47, GM42688, Pex26, Dnajb2, Asb13, Rras, Akt1s1, Cd209f, Rab22a, 6430548M08Rik, Tnfrsf1a, Gstp2, Rnf31, Zgpat, Fgfr1, E2f4, Josd2, Kif5a, Stat5b, Zc3h7a, Hdac10, Pttg1,
Ncoa3, Itga10, Marcksl1, Zfp319, Mtg2, Zfp74, Kifc3, Hmga2, Snx2, Hmg20a, Dcxr, Fbxl12, Phf21b, Fgd6, Rilp, Txnip, Zfp12, Ptgis, Zfp672, Caml, Cbr2, Cxcl13, Dpy19l3, Rgl2, Ephb6,
Zfc3h1, Hnrnph3, Mpv17, Gabrr2, Serpina1e, Klhl17, Araf, Sned1, Flt3l, Akap8l, Hsd3b5, Mup14, 4930486L24Rik, Peli3, Pxdc1, Rac3, Slco1a1, Fhod1, Gabbr1, Arfrp1, Exd2, Ly96, Iqsec2, Mafg, Czib,
Cr1l, Rhobtb1, Smim1, Bmal1, Dab2, Dmwd, Col27a1, Arhgef3, Phlpp2, Fcna, Lrfn3, Dele1, Tmem115, Timp2, Pstk, Nfix, Slc16a13, Slc31a2, Nenf, Sult4a1, Zbtb2, Htra1, Ngrn, Ocel1, Dqx1

Study: GSE132800
